Set: CPC014 HCC515 6H-hy-10044-10.0
Species: Homo sapiens
Database: Enrichr library LINCS L1000 Chem Pert
Set type: genes differentially expressed after treatment with a drug or compound
Resource: https://clue.io/

Up-regulated or higher (37):
CDC42BPA POU5F1P4 AOX1 CAPN10 C11orf71 ITGB6 PRCP CHRNG COLQ COMMD4 GPX1 BCL6 ALDH4A1 ITGB5 OR1D2 TIPARP SORBS3 MAB21L1 C5 FLT1 ECD PTK2B KIAA0753 CDH3 CCR9
CACNG4 CACNG5 FRZB TRIM13 PTPN22 CCDC59 CAND2 SCARB1 IFRD1 COL1A1 MLLT11 CRY2

Down-regulated or lower (54):
AURKA, BMP7, ARFRP1, APOOL, ZNHIT2, MBNL1, KCND3, CALM1, ABCA6, ZNF821, CNIH1, PEX11A, CFLAR, ATG9A, ZBTB35, ADAMTS8, WASHC3, ELP1, RASA1, AKR1C1, ABCA5, HNRNPH2, NFIB, MELK, EXT1,
AVEN, JMJD7, ZFP36, HOOK2, ARPC2, CCHCR1, LHCGR, DCTN3, IPO9, CLINT1, ADH5, ARHGAP26, REEP4, CD55, DDX31, HSPH1, ADAMTS2, CREB3L1, DNASE1L1, AIMP2, CPOX, ATXN7L1, IPO13, GFPT1, CD84,
EED, RFC5, NPHS1, KRT8P12
